Organism: Homo sapiens
Source: Enrichr library LINCS L1000 Chem Pert
Set type: genes differentially expressed after treatment with a drug or compound
Resource: https://clue.io/

Up-regulated or higher (97):
- ATAD2 (ATPase family AAA domain containing 2)
- GABRA4 (gamma-aminobutyric acid type A receptor subunit alpha4)
- GTF2H3 (general transcription factor IIH subunit 3)
- BRCA2 (BRCA2 DNA repair associated)
- DERA (deoxyribose-phosphate aldolase)
- AMDHD2 (amidohydrolase domain containing 2)
- EDA (ectodysplasin A)
- CLDN14 (claudin 14)
- SORBS3 (sorbin and SH3 domain containing 3)
- PRKAG2 (protein kinase AMP-activated non-catalytic subunit gamma 2)
- C5 (complement C5)
- DENR (density regulated re-initiation and release factor)
- ABCA5 (ATP binding cassette subfamily A member 5)
- GCAT (glycine C-acetyltransferase)
- ADM (adrenomedullin)
- STX1A (syntaxin 1A)
- CENPS (centromere protein S)
- TACC2 (transforming acidic coiled-coil containing protein 2)
- ADH5 (alcohol dehydrogenase 5 (class III), chi polypeptide)
- CCL25 (C-C motif chemokine ligand 25)
- FSCN1 (fascin actin-bundling protein 1)
- ANP32A (acidic nuclear phosphoprotein 32 family member A)
- PLXND1 (plexin D1)
- EIF3G (eukaryotic translation initiation factor 3 subunit G)
- DKK3 (dickkopf Wnt signaling pathway inhibitor 3)
- RMC1 (regulator of MON1-CCZ1)
- GSTZ1 (glutathione S-transferase zeta 1)
- KAZALD1 (Kazal type serine peptidase inhibitor domain 1)
- CYP3A43 (cytochrome P450 family 3 subfamily A member 43)
- INVS (inversin)
- ERLIN1 (ER lipid raft associated 1)
- CD164 (CD164 molecule)
- DDX52 (DExD-box helicase 52)
- VAV3 (vav guanine nucleotide exchange factor 3)
- APOC4 (apolipoprotein C4)
- ELAVL1 (ELAV like RNA binding protein 1)
- KRT31 (keratin 31)
- DNTTIP2 (deoxynucleotidyltransferase terminal interacting protein 2)
- CASKIN2 (CASK interacting protein 2)
- PHKB (phosphorylase kinase regulatory subunit beta)
- CAV1 (caveolin 1)
- ADA (adenosine deaminase)
- FBXL12 (F-box and leucine rich repeat protein 12)
- NOS3 (nitric oxide synthase 3)
- DHRS12 (dehydrogenase/reductase 12)
- FBXO9 (F-box protein 9)
- CPNE3 (copine 3)
- ADGRB1 (adhesion G protein-coupled receptor B1)
- RAB11FIP2 (RAB11 family interacting protein 2)
- GPR12 (G protein-coupled receptor 12)
- PKP3 (plakophilin 3)
- ANK2 (ankyrin 2)
- CEMP1 (cementum protein 1)
- AKR1C1 (aldo-keto reductase family 1 member C1)
- ALPK3 (alpha kinase 3)
- DEPDC1 (DEP domain containing 1)
- BLOC1S1 (biogenesis of lysosomal organelles complex 1 subunit 1)
- DMTN (dematin actin binding protein)
- ADRB2 (adrenoceptor beta 2)
- CYB561 (cytochrome b561)
- F3 (coagulation factor III, tissue factor)
- EIF4B (eukaryotic translation initiation factor 4B)
- AGRN (agrin)
- CCL5 (C-C motif chemokine ligand 5)
- CNOT8 (CCR4-NOT transcription complex subunit 8)
- BEX4 (brain expressed X-linked 4)
- ASGR2 (asialoglycoprotein receptor 2)
- NALF2 (NALCN channel auxiliary factor 2)
- KDM4C (lysine demethylase 4C)
- ARFIP1 (ARF interacting protein 1)
- PPP1R17 (protein phosphatase 1 regulatory subunit 17)
- CGREF1 (cell growth regulator with EF-hand domain 1)
- ATP2A3 (ATPase sarcoplasmic/endoplasmic reticulum Ca2+ transporting 3)
- EMC7 (ER membrane protein complex subunit 7)
- CACNB1 (calcium voltage-gated channel auxiliary subunit beta 1)
- GNAI3 (G protein subunit alpha i3)
- IDH1 (isocitrate dehydrogenase (NADP(+)) 1)
- BAHD1 (bromo adjacent homology domain containing 1)
- CDHR1 (cadherin related family member 1)
- CNOT3 (CCR4-NOT transcription complex subunit 3)
- CYP2A6 (cytochrome P450 family 2 subfamily A member 6)
- CMPK1 (cytidine/uridine monophosphate kinase 1)
- ALPG (alkaline phosphatase, germ cell)
- CACYBP (calcyclin binding protein)
- EHMT1 (euchromatic histone lysine methyltransferase 1)
- ARSL (arylsulfatase L)
- IDH2 (isocitrate dehydrogenase (NADP(+)) 2)
- CLDN7 (claudin 7)
- DCHS2 (dachsous cadherin-related 2)
- KIF2C (kinesin family member 2C)
- AAK1 (AP2 associated kinase 1)
- SOX4 (SRY-box transcription factor 4)
- AGPAT5 (1-acylglycerol-3-phosphate O-acyltransferase 5)
- H4C4 (H4 clustered histone 4)
- KIAA0509
- THRA (thyroid hormone receptor alpha)
- PRB1 (proline rich protein BstNI subfamily 1)

Down-regulated or lower (52):
- ACTR5 (actin related protein 5)
- ADARB1 (adenosine deaminase RNA specific B1)
- ADCK2 (aarF domain containing kinase 2)
- ALDH18A1 (aldehyde dehydrogenase 18 family member A1)
- ALOX5AP (arachidonate 5-lipoxygenase activating protein)
- ASAH1 (N-acylsphingosine amidohydrolase 1)
- BAD (BCL2 associated agonist of cell death)
- BNIP3 (BCL2 interacting protein 3)
- BTD (biotinidase)
- CDK10 (cyclin dependent kinase 10)
- CEP57 (centrosomal protein 57)
- COPZ1 (coat protein complex I subunit zeta 1)
- CTSE (cathepsin E)
- DTNA (dystrobrevin alpha)
- FLJ11292
- FPGS (folylpolyglutamate synthase)
- GTF3C2 (general transcription factor IIIC subunit 2)
- HAVCR1 (hepatitis A virus cellular receptor 1)
- HBS1L (HBS1 like translational GTPase)
- HSPA13 (heat shock protein family A (Hsp70) member 13)
- HTRA1 (HtrA serine peptidase 1)
- IFT22 (intraflagellar transport 22)
- IGHM (immunoglobulin heavy constant mu)
- ITGA2B (integrin subunit alpha 2b)
- KCNK7 (potassium two pore domain channel subfamily K member 7)
- KIAA0485
- KLHL9 (kelch like family member 9)
- LHCGR (luteinizing hormone/choriogonadotropin receptor)
- MAP3K3 (mitogen-activated protein kinase kinase kinase 3)
- MIS18A (MIS18 kinetochore protein A)
- NCK2 (NCK adaptor protein 2)
- NPHS1 (NPHS1 adhesion molecule, nephrin)
- OR2J3 (olfactory receptor family 2 subfamily J member 3)
- OR2W1 (olfactory receptor family 2 subfamily W member 1)
- PBX1 (PBX homeobox 1)
- PMEPA1 (prostate transmembrane protein, androgen induced 1)
- PNLIPRP2 (pancreatic lipase related protein 2 (gene/pseudogene))
- PPIA (peptidylprolyl isomerase A)
- PPID (peptidylprolyl isomerase D)
- PRAF2 (PRA1 domain family member 2)
- PTPN13 (protein tyrosine phosphatase non-receptor type 13)
- PTPN21 (protein tyrosine phosphatase non-receptor type 21)
- RAP1GAP (RAP1 GTPase activating protein)
- RBKS (ribokinase)
- RBMS1 (RNA binding motif single stranded interacting protein 1)
- RRP1B (ribosomal RNA processing 1B)
- SDC1 (syndecan 1)
- TALDO1 (transaldolase 1)
- TANC2 (tetratricopeptide repeat, ankyrin repeat and coiled-coil containing 2)
- TBC1D1 (TBC1 domain family member 1)
- TSKU (tsukushi, small leucine rich proteoglycan)
- WWC2 (WW and C2 domain containing 2)

Gene list: CPC006 RMGI 6H-BRD-K10705233-40.0
